Set: CPC007 A375 24H-fu jmbii227b-10.0
Species: Homo sapiens
Database: Enrichr library LINCS L1000 Chem Pert
Set type: genes differentially expressed after treatment with a drug or compound
Resource: https://clue.io/

Up-regulated or higher (68):
ABCA6, ATP5PO, KCNAB1, SLC27A3, DR1, NR0B1, SZRD1, AFF1, RAD9A, C1orf116, PPFIBP2, GNL3L, GRM4, ABCG1, DPF2, TSKU, IL22RA1, PTK2B, GYPA, APOE, ITCH, CCNI, C14orf93, NR0B2, ABCA5,
GRM5, RPL18, KLHL9, LAG3, HESX1, BCL10, CCND1, GJB3, ITGB4, ANXA11, LDAH, SASH3, CEP97, TMEM109, KAZN, ODR4, KLK13, IGLV6-57, NAXD, P4HA2, APRT, WASHC3, RECK, USP1, BCAR3,
FUT1, KIFC3, GLP2R, EI24, RNASEH2A, CELSR3, TDRD3, BZW1, CCL18, CCDC91, RTN3, AMACR, BTF3P11, BBIP1, B9D2, CCND2, IL16, CNOT8

Down-regulated or lower (38):
- ACAA2 (acetyl-CoA acyltransferase 2)
- ADH5 (alcohol dehydrogenase 5 (class III), chi polypeptide)
- AFM (afamin)
- BEND5 (BEN domain containing 5)
- CCZ1 (CCZ1 vacuolar protein trafficking and biogenesis associated)
- CD84 (CD84 molecule)
- CENPM (centromere protein M)
- CHRNB1 (cholinergic receptor nicotinic beta 1 subunit)
- COL10A1 (collagen type X alpha 1 chain)
- COL11A1 (collagen type XI alpha 1 chain)
- COMT (catechol-O-methyltransferase)
- CSH1 (chorionic somatomammotropin hormone 1)
- DDR1 (discoidin domain receptor tyrosine kinase 1)
- DIAPH1 (diaphanous related formin 1)
- EPS8L2 (EPS8 signaling adaptor L2)
- EYA2 (EYA transcriptional coactivator and phosphatase 2)
- FUT9 (fucosyltransferase 9)
- GMDS (GDP-mannose 4,6-dehydratase)
- GORASP2 (golgi reassembly stacking protein 2)
- GRN (granulin precursor)
- HBS1L (HBS1 like translational GTPase)
- HLTF (helicase like transcription factor)
- IMPG1 (interphotoreceptor matrix proteoglycan 1)
- ITGA4 (integrin subunit alpha 4)
- KARS1 (lysyl-tRNA synthetase 1)
- KIFBP (kinesin family binding protein)
- KRT31 (keratin 31)
- MAN2B1 (mannosidase alpha class 2B member 1)
- MAPKAPK5 (MAPK activated protein kinase 5)
- MAPKBP1 (mitogen-activated protein kinase binding protein 1)
- MIR9-1HG (MIR9-1 host gene)
- MTHFD2 (methylenetetrahydrofolate dehydrogenase (NADP+ dependent) 2, methenyltetrahydrofolate cyclohydrolase)
- OXCT1 (3-oxoacid CoA-transferase 1)
- PEX1 (peroxisomal biogenesis factor 1)
- PPARD (peroxisome proliferator activated receptor delta)
- TBXA2R (thromboxane A2 receptor)
- TIMM9 (translocase of inner mitochondrial membrane 9)
- TSPAN6 (tetraspanin 6)
